Silenced gene: ZNF534
Species: Homo sapiens
Database: CM4AI KOLF21J CRISPRi Gene Perturbation Atlas, Harmonizome

Up-regulated genes (229):
A3GALT2, ABTB1, ACP4, ACSM5, ADGRD1, ADH1A, ADH1B, AKAP8L, AKT3, AOPEP, AQP10, ARL5C, ARMC12, ARMCX4, ARMH2, AVPR1A, BCL2L15, BLK, BRINP3, C10orf62, C11orf96, C1QL3, C1QTNF9B, C22orf31, CACNG6,
CARD18, CC2D2B, CCDC198, CCDC92, CCHCR1, CCNB3, CCNI2, CD27, CD6, CD69, CD79A, CDH17, CEP85, CES3, CFI, CHI3L2, CHRDL2, CIMIP4, CIMIP7, CLDN34, CLEC2A, COL22A1, COMTD1, COPS6, COPZ2,
CPT1A, CREB3L3, CST1, CST9L, DERPC, DIAPH1, DIPK1C, DIRAS2, DNAAF1, DNASE2B, DRC4, DYTN, EDN2, ELAVL4, ELFN2, F13B, F2RL2, FAF2, FAM170A, FAM199X, FAM53C, FASTK, FATE1, FBXO40, FCAR,
FCGR2A, FOXD1, FOXR1, GABRR1, GARIN6, GIMAP8, GJA3, GKN2, GLUD2, GOLGA8N, GPR37L1, GPR4, GRIA2, GRIN3B, GSTT4, H2BW1, HBG1, HCRTR1, HEATR9, HLA-DQA1, HLA-DRB5, HMGB4, HOXD1, HOXD11, HSPB9,
HTR1E, IAPP, IER3, IL23R, IMMT, INHA, ITPK1, KCNA2, KLK4, KRT72, LAMC1, LDB3, LDHC, LRRC72, LRRD1, LST1, LY6H, LY6K, MAGEA3, MAMLD1, MEIKIN, MESP1, MMP9, MPP4, MTG1,
MTNR1B, MUC13, MYLK2, MYMK, MYOM2, NAT16, NAT2, NGB, NIPAL2, NMBR, NMRK2, NOG, NPFF, NR2E1, NRROS, NTRK1, NYAP2, OAS1, OR2AJ1, OR2T8, OR51E1, OSR2, OTOP2, OXT, P2RY13,
PDCD1, PEAK3, PEX13, PFN4, PGA5, PGLYRP2, PI4KB, PKD2L1, PLAAT4, PLK5, PMCH, PNOC, PRELP, PRSS57, PTGFR, PTH1R, PTPN20, PTPN4, PTPN7, PTTG2, PVRIG, RAB7B, RAD9B, RASA4, RBFOX2,
RGS2, RGS22, RIBC1, RPL3L, RTL5, S100A1, S100A14, S100A7, SAG, SEC14L2, SELP, SERPINC1, SH2D6, SHC4, SIGLEC11, SLC38A11, SLC38A3, SLC7A4, SLITRK6, SOWAHB, SPATA4, SPDEF, SPEF1, SPINK9, ST7,
STAB1, STH, TBX15, TBX5, TEX13B, TEX35, THOP1, TIAL1, TLR5, TMEM125, TMEM139, TMEM209, TMEM255A, TPTE, TRIM65, TRIM67, TRPC5, TSGA13, TSPAN13, TSSK4, TTC29, UBQLNL, UBR5, VAV1, VRK1,
WNT3A, ZAR1L, ZNF492, ZNF728
